Organism: Homo sapiens
Source: Enrichr library LINCS L1000 Chem Pert
Set type: genes differentially expressed after treatment with a drug or compound
Resource: https://clue.io/

Up-regulated or higher (100):
- SIK1 (salt inducible kinase 1)
- AFF1 (ALF transcription elongation factor 1)
- ZNF165 (zinc finger protein 165)
- GOLM1 (golgi membrane protein 1)
- TLK2 (tousled like kinase 2)
- DSG2 (desmoglein 2)
- RND3 (Rho family GTPase 3)
- SERPINH1 (serpin family H member 1)
- CCNB1IP1 (cyclin B1 interacting protein 1)
- B4GALT1 (beta-1,4-galactosyltransferase 1)
- KRT18 (keratin 18)
- HSPE1 (heat shock protein family E (Hsp10) member 1)
- KLHDC10 (kelch domain containing 10)
- CRIM1 (cysteine rich transmembrane BMP regulator 1)
- TARP (TCR gamma alternate reading frame protein)
- PLEKHB2 (pleckstrin homology domain containing B2)
- GAS6 (growth arrest specific 6)
- ICAM1 (intercellular adhesion molecule 1)
- DHCR24 (24-dehydrocholesterol reductase)
- HSP90AB1 (heat shock protein 90 alpha family class B member 1)
- HSPA1A (heat shock protein family A (Hsp70) member 1A)
- IRS2 (insulin receptor substrate 2)
- HBD (hemoglobin subunit delta)
- NUSAP1 (nucleolar and spindle associated protein 1)
- JMJD6 (jumonji domain containing 6, arginine demethylase and lysine hydroxylase)
- DNAJA1 (DnaJ heat shock protein family (Hsp40) member A1)
- WT1 (WT1 transcription factor)
- FTO (FTO alpha-ketoglutarate dependent dioxygenase)
- GJA1 (gap junction protein alpha 1)
- MFAP5 (microfibril associated protein 5)
- HSPA5 (heat shock protein family A (Hsp70) member 5)
- NFATC3 (nuclear factor of activated T cells 3)
- HERPUD1 (homocysteine inducible ER protein with ubiquitin like domain 1)
- DNMT3A (DNA methyltransferase 3 alpha)
- CYTIP (cytohesin 1 interacting protein)
- QPRT (quinolinate phosphoribosyltransferase)
- SPR (sepiapterin reductase)
- OLFML3 (olfactomedin like 3)
- TSKU (tsukushi, small leucine rich proteoglycan)
- AVPI1 (arginine vasopressin induced 1)
- MYCN (MYCN proto-oncogene, bHLH transcription factor)
- PDLIM5 (PDZ and LIM domain 5)
- DNAJB1 (DnaJ heat shock protein family (Hsp40) member B1)
- IGF2BP2 (insulin like growth factor 2 mRNA binding protein 2)
- KDSR (3-ketodihydrosphingosine reductase)
- TBX3 (T-box transcription factor 3)
- AHSA1 (activator of HSP90 ATPase activity 1)
- SOCS2 (suppressor of cytokine signaling 2)
- DDIT4 (DNA damage inducible transcript 4)
- CHORDC1 (cysteine and histidine rich domain containing 1)
- TMEM268 (transmembrane protein 268)
- DPT (dermatopontin)
- SCUBE2 (signal peptide, CUB domain and EGF like domain containing 2)
- HLA-E (major histocompatibility complex, class I, E)
- CAV1 (caveolin 1)
- HSPA8 (heat shock protein family A (Hsp70) member 8)
- TSPAN13 (tetraspanin 13)
- GNG11 (G protein subunit gamma 11)
- STOM (stomatin)
- HBB (hemoglobin subunit beta)
- P3H2 (prolyl 3-hydroxylase 2)
- BASP1 (brain abundant membrane attached signal protein 1)
- AGTR1 (angiotensin II receptor type 1)
- STC2 (stanniocalcin 2)
- SLC39A14 (solute carrier family 39 member 14)
- QKI (QKI, KH domain containing RNA binding)
- MAP7 (microtubule associated protein 7)
- TCF4 (transcription factor 4)
- AURKA (aurora kinase A)
- FOXO1 (forkhead box O1)
- HSPD1 (heat shock protein family D (Hsp60) member 1)
- NXN (nucleoredoxin)
- RCN1 (reticulocalbin 1)
- FGFR2 (fibroblast growth factor receptor 2)
- CSNK1E (casein kinase 1 epsilon)
- FXR1 (FMR1 autosomal homolog 1)
- PIP (prolactin induced protein)
- IGHM (immunoglobulin heavy constant mu)
- HSPH1 (heat shock protein family H (Hsp110) member 1)
- HNRNPL (heterogeneous nuclear ribonucleoprotein L)
- NUDT9 (nudix hydrolase 9)
- UGCG (UDP-glucose ceramide glucosyltransferase)
- NR4A3 (nuclear receptor subfamily 4 group A member 3)
- TLE4 (TLE family member 4, transcriptional corepressor)
- P4HA2 (prolyl 4-hydroxylase subunit alpha 2)
- VNN1 (vanin 1)
- LGALS8 (galectin 8)
- RAPGEF2 (Rap guanine nucleotide exchange factor 2)
- HSPB8 (heat shock protein family B (small) member 8)
- FLRT2 (fibronectin leucine rich transmembrane protein 2)
- TIMP3 (TIMP metallopeptidase inhibitor 3)
- TBC1D9 (TBC1 domain family member 9)
- FAM30A (family with sequence similarity 30 member A)
- HSPA4 (heat shock protein family A (Hsp70) member 4)
- SMNDC1 (survival motor neuron domain containing 1)
- SGK1 (serum/glucocorticoid regulated kinase 1)
- HSPA6 (heat shock protein family A (Hsp70) member 6)
- SRC (SRC proto-oncogene, non-receptor tyrosine kinase)
- FLT3 (fms related receptor tyrosine kinase 3)
- CD55 (CD55 molecule (Cromer blood group))

Down-regulated or lower (96):
- AKAP12 (A-kinase anchoring protein 12)
- HES1 (hes family bHLH transcription factor 1)
- CCDC85B (coiled-coil domain containing 85B)
- RAP1GAP (RAP1 GTPase activating protein)
- SERPINE2 (serpin family E member 2)
- IL17RB (interleukin 17 receptor B)
- PRSS3 (serine protease 3)
- S100A11 (S100 calcium binding protein A11)
- DTL (denticleless E3 ubiquitin protein ligase adapter)
- SLC37A4 (solute carrier family 37 member 4)
- AHNAK2 (AHNAK nucleoprotein 2)
- ABCC3 (ATP binding cassette subfamily C member 3)
- ETV1 (ETS variant transcription factor 1)
- WWTR1 (WW domain containing transcription regulator 1)
- BBLN (bublin coiled coil protein)
- IGFBP2 (insulin like growth factor binding protein 2)
- IKBKE (inhibitor of nuclear factor kappa B kinase subunit epsilon)
- PXMP2 (peroxisomal membrane protein 2)
- SFN (stratifin)
- MARCKSL1 (MARCKS like 1)
- RPL37A (ribosomal protein L37a)
- SERPINB6 (serpin family B member 6)
- JAG1 (jagged canonical Notch ligand 1)
- PDGFRA (platelet derived growth factor receptor alpha)
- GMDS (GDP-mannose 4,6-dehydratase)
- TKTL1 (transketolase like 1)
- PLBD1 (phospholipase B domain containing 1)
- AMDHD2 (amidohydrolase domain containing 2)
- TSPAN8 (tetraspanin 8)
- TF (transferrin)
- INSIG1 (insulin induced gene 1)
- CDC7 (cell division cycle 7)
- H1-0 (H1.0 linker histone)
- TRIB2 (tribbles pseudokinase 2)
- DHFR (dihydrofolate reductase)
- LAMA3 (laminin subunit alpha 3)
- PLAU (plasminogen activator, urokinase)
- PRPS2 (phosphoribosyl pyrophosphate synthetase 2)
- RFC2 (replication factor C subunit 2)
- HGF (hepatocyte growth factor)
- IL1B (interleukin 1 beta)
- NCK1 (NCK adaptor protein 1)
- MTMR11 (myotubularin related protein 11)
- VSNL1 (visinin like 1)
- KRCC1 (lysine rich coiled-coil 1)
- AK4 (adenylate kinase 4)
- GPI (glucose-6-phosphate isomerase)
- ANPEP (alanyl aminopeptidase, membrane)
- IMPA2 (inositol monophosphatase 2)
- CD36 (CD36 molecule (CD36 blood group))
- STEAP3 (STEAP3 metalloreductase)
- TNC (tenascin C)
- BNIP3 (BCL2 interacting protein 3)
- WASHC3 (WASH complex subunit 3)
- POLE2 (DNA polymerase epsilon 2, accessory subunit)
- PFKL (phosphofructokinase, liver type)
- REG1A (regenerating family member 1 alpha)
- VEGFA (vascular endothelial growth factor A)
- FAR2 (fatty acyl-CoA reductase 2)
- CARHSP1 (calcium regulated heat stable protein 1)
- PCNA (proliferating cell nuclear antigen)
- IER3 (immediate early response 3)
- CHI3L1 (chitinase 3 like 1)
- POP5 (POP5 ribonuclease P/MRP subunit)
- MCM5 (minichromosome maintenance complex component 5)
- ABLIM1 (actin binding LIM protein 1)
- IFIT1 (interferon induced protein with tetratricopeptide repeats 1)
- BTG1 (BTG anti-proliferation factor 1)
- EREG (epiregulin)
- CXCL8 (C-X-C motif chemokine ligand 8)
- SOX4 (SRY-box transcription factor 4)
- ANK3 (ankyrin 3)
- PAPSS1 (3'-phosphoadenosine 5'-phosphosulfate synthase 1)
- CD9 (CD9 molecule)
- PRIM1 (DNA primase subunit 1)
- RXYLT1 (ribitol xylosyltransferase 1)
- DPY19L2P2 (DPY19L2 pseudogene 2)
- MMP1 (matrix metallopeptidase 1)
- DDB2 (damage specific DNA binding protein 2)
- SPAG4 (sperm associated antigen 4)
- APOBEC3B (apolipoprotein B mRNA editing enzyme catalytic subunit 3B)
- AGT (angiotensinogen)
- THYN1 (thymocyte nuclear protein 1)
- PAQR4 (progestin and adipoQ receptor family member 4)
- OSBPL10 (oxysterol binding protein like 10)
- RNF128 (ring finger protein 128)
- LIG1 (DNA ligase 1)
- HMGA2 (high mobility group AT-hook 2)
- TIAM1 (TIAM Rac1 associated GEF 1)
- LGALS3 (galectin 3)
- MCM6 (minichromosome maintenance complex component 6)
- TMEM158 (transmembrane protein 158)
- FABP5 (fatty acid binding protein 5)
- NREP (neuronal regeneration related protein)
- TP53I3 (tumor protein p53 inducible protein 3)
- GSTA4 (glutathione S-transferase alpha 4)

Gene list: LJP005 PC3 24H-NVP-AUY922-1.11
